# SGF29

Organism: Homo sapiens
Source: Harmonizome dataset CM4AI KOLF21J CRISPRi Gene Perturbation Atlas
Set type: gene perturbation
Association: gene-gene perturbation associations by differential expression of gene A following perturbation of gene B
Measurement: gene expression by RNA-seq

SAGA complex associated factor 29 (NCBI Entrez Gene Database, 112869)

Increased expression (272):
ITGAL, ASGR2, MISP, LY6H, SPDYC, HTR3E, IL22RA1, CCDC17, CABP4, LRRC73, KCNF1, GYPE, CD5L, PERM1, TDO2, EBLN1, FGF9, ZACN, LRRC72, ORM1, NR4A3, TNFRSF13B, CYP4A22, ERMN, GRM2,
DDC, FOXQ1, GRXCR2, SIX2, GPR151, SLC35G5, CELA3B, FGF21, OR8A1, CTRC, ZNF503, OR10A3, SPICE1, WNT8B, TMC3, RXRG, GAD2, SPAG8, OR6J1, ERAP2, CCDC89, PCDHGA12, TRPC5OS, NPIPA8, DMRTC1B,
SIGLEC1, AVPR2, TRPV5, ARSH, TDRD6, KCNE1, OR13H1, PODN, GJA3, ERLN, SPRR2D, C1QTNF9B, ADRB1, TMEM40, TSPAN1, ARMCX5-GPRASP2, PRDM7, CSAG2, PRG4, PNLIPRP3, GBP6, MT4, CIMAP1B, H4C14, ACP4,
DIPK1C, SPATA46, TMEM271, ANGPTL8, IRAG2, ERVW-1, ROPN1, OOSP1, DMP1, FAM90A11, KLHL33, NKX2-1, CD300LG, ISM2, CD300E, FPR2, TBX21, PANX3, TMCO2, SIM2, SAA4, UTS2, BARX2, TACR2, CELA2A,
SLC9A3, APOBEC1, GZMM, TLR7, FFAR2, UGT2B10, PCDHGA3, PRSS57, CALHM3, SLFN12L, CCL17, DSC1, CSF3R, STMND1, SUN5, TRADD, IL19, TEKT2, MLC1, CD8A, SNTN, SLC22A24, PRSS54, ELANE, TSPAN32,
LCN9, GOLGA6B, GOLGA6C, AQP7, TMEM207, CLDN34, GLT1D1, CGB7, NOG, ENTPD8, LRRC46, KRT15, TTC9B, PLA2G4E, BARHL2, C2CD4A, TAT, VMO1, DMRT2, CPN2, PADI6, GSTA2, LRRC25, NPC1L1, SYNGR4,
PRSS38, OTOP2, GP5, MYLK2, NLRP3, SLX1A, MAGED4B, KRT40, LENEP, NR2F2, UPK1B, PRR35, NUDT18, IBSP, PSMA8, CD3G, TMPRSS15, OR52N5, CTXN2, CD3D, PRSS27, GPR78, LEF1, IMPDH2, CLU,
TAS1R1, FTO, LILRB3, PPP6C, CERKL, WSCD1, UMPS, SWT1, PSMA1, ETFA, PCSK1N, SNX7, DOCK3, OSBPL3, USP31, HPCAL1, CELF2, PITX2, FAM217A, ABT1, ISOC2, KCNJ4, NFIB, SDC4, ISG20L2,
DISP2, STARD4, EPHA10, ADAM21, POSTN, ICAM1, CHFR, IL6, GPR171, KHDC3L, TRIM27, DCK, PDGFRB, BANF1, CCDC87, LMF1, ZNF148, KCTD8, SSH1, ZNF597, MYO1H, SPG21, MAPKAP1, SETD9, STX12,
PCNX4, THNSL2, SLC2A10, A4GALT, DNAJC6, GTF3C2, KIF5C, ZNF143, SMC5, EHMT1, CDCP1, SEMA3C, ZDHHC7, SART1, TCAIM, COX10, EHHADH, NMT2, AP1M1, ZNF862, TINF2, NELFCD, LEFTY1, FAM13A, CALR3,
ZNF98, ARHGDIA, ZC3HAV1L, IP6K1, SLC30A3, ATF6, SPATA6L, SCMH1, MAFF, CXCR4, SLC39A13, CAPN2, FGD5, CEMIP2, ZNF41, SLC25A36, PLA2R1, PTPRM, TTC32, AASDH, CRACR2B, ZNF169

Decreased expression (161):
H3-7 DCST2 SPATA32 PCDHA9 SCGB3A2 LSM8 SLCO5A1 SLC5A2 PCDHGA2 SCRT2 BTC TNNI1 TDRD10 OR10A2 LCNL1 NRSN1 PSD2 SPMIP3 ADAM29 TMPRSS12 BIN2 RTL5 SERPINB3 TSPAN16 IRF2-DT
WASL-DT PRRT1B RIIAD1 KCNV1 ESPNL H3-3A CDH22 IRF5 CCER2 CD27 CD300LF TMPPE SUSD2 APEX2 PSD3 TCEAL5 PODNL1 SET HSPE1 RPS13 FUS SNTG2 RPL27A CDNF DCC
GULP1 RPS29 PPM1G MYO1E RPS17 PGAP4 UQCRH COMMD9 SEL1L3 H3C6 SLC66A2 NTPCR RPL34 HIF1A HNRNPUL1 ZNF443 KCNK12 EIF4A3 OSBPL5 TLNRD1 SNX15 C2orf80 NALF1 CLMP H3C12
SLC35G1 TLE4 HMGN3 PABPC4 PKM ZAN ADAP1 CYP3A43 CATSPERT NSG2 HRH1 EBF4 THPO PTMA OAT EMILIN1 DUSP26 VCX KRTAP13-4 SYPL1 USP50 NRK MGST1 MRPL57 DPYSL3
IRF9 UBA52 VSTM4 ZFYVE16 MCFD2 SLC34A2 RPL35 AARD TMEM14C ARHGAP15 RPS27 COXFA4 REXO1 MYNN PSMB8 NPM1 PLSCR3 RPS18 RORA RACK1 LDHB PLXDC1 BEX3 SOX2 RNF8
RPS15A HSPA2 VRK2 PRPSAP1 ERVMER34-1 SLC29A4 ABI2 TAF15 MBLAC2 JUND HNRNPA2B1 SLC25A32 TTF2 SMIM24 PCBP2 ZNF530 CALU TIMM23 RBPJ IFT22 ARMC6 RAPGEFL1 PPP2R5D OIP5 MRTFA
ANKRD10 PCNX2 TMEM269 SLC4A5 TMEM25 SV2C DNAH10 TMBIM6 BTF3L4 ZNF33B CPNE3
